BRD-K67808578_1391-0741_PC3_6.0_h_10.0_um
Homo sapiens, Harmonizome dataset LINCS L1000 CMAP Signatures of Differentially Expressed Genes for Small Molecules

Set type: small molecule perturbation
Association: gene-small molecule associations by differential expression of gene following small molecule perturbation
Measurement: gene expression by L1000 assay

Increased expression (11):
- 1060P11.3
- BEX3 (brain expressed X-linked 3)
- CEP15 (centrosomal protein 15)
- GREM1 (gremlin 1, DAN family BMP antagonist)
- IFI6 (interferon alpha inducible protein 6)
- JCHAIN (joining chain of multimeric IgA and IgM)
- LDOC1 (LDOC1 regulator of NFKB signaling)
- PTGS2 (prostaglandin-endoperoxide synthase 2)
- SCG5 (secretogranin V)
- SEL1L3 (SEL1L family member 3)
- TIPARP (TCDD inducible poly(ADP-ribose) polymerase)

Decreased expression (13):
- ALDH1A3 (aldehyde dehydrogenase 1 family member A3)
- SOX4 (SRY-box transcription factor 4)
- HADHA (hydroxyacyl-CoA dehydrogenase trifunctional multienzyme complex subunit alpha)
- GATA3 (GATA binding protein 3)
- S100P (S100 calcium binding protein P)
- AQP3 (aquaporin 3 (Gill blood group))
- EFEMP1 (EGF-like fibulin extracellular matrix protein 1)
- LCN2 (lipocalin 2)
- COL4A2 (collagen type IV alpha 2 chain)
- FXYD3 (FXYD domain containing ion transport regulator 3)
- TACSTD2 (tumor associated calcium signal transducer 2)
- IQGAP1 (IQ motif containing GTPase activating protein 1)
- CA12 (carbonic anhydrase 12)
